Organism: Homo sapiens
Source: Enrichr library LINCS L1000 Chem Pert
Set type: genes differentially expressed after treatment with a drug or compound
Resource: https://clue.io/

Up-regulated or higher (125):
- IGF2R (insulin like growth factor 2 receptor)
- MEIS3P1 (Meis homeobox 3 pseudogene 1)
- MAP4K1 (mitogen-activated protein kinase kinase kinase kinase 1)
- TCF12 (transcription factor 12)
- COCH (cochlin)
- NR0B2 (nuclear receptor subfamily 0 group B member 2)
- NPHS1 (NPHS1 adhesion molecule, nephrin)
- MAPRE3 (microtubule associated protein RP/EB family member 3)
- CDK10 (cyclin dependent kinase 10)
- ADAMTS8 (ADAM metallopeptidase with thrombospondin type 1 motif 8)
- RADX (RPA1 related single stranded DNA binding protein, X-linked)
- DTX2 (deltex E3 ubiquitin ligase 2)
- TM4SF1 (transmembrane 4 L six family member 1)
- DOCK2 (dedicator of cytokinesis 2)
- ACAA2 (acetyl-CoA acyltransferase 2)
- MTMR8 (myotubularin related protein 8)
- BABAM1 (BRISC and BRCA1 A complex member 1)
- ECEL1 (endothelin converting enzyme like 1)
- KLK13 (kallikrein related peptidase 13)
- BRAP (BRCA1 associated protein)
- DTNA (dystrobrevin alpha)
- IFNW1 (interferon omega 1)
- ITGA7 (integrin subunit alpha 7)
- OPRM1 (opioid receptor mu 1)
- LIMCH1 (LIM and calponin homology domains 1)
- MAGOHB (mago homolog B, exon junction complex subunit)
- FGFR4 (fibroblast growth factor receptor 4)
- NTRK3 (neurotrophic receptor tyrosine kinase 3)
- CYP2E1 (cytochrome P450 family 2 subfamily E member 1)
- SNRPD3 (small nuclear ribonucleoprotein D3 polypeptide)
- NOX1 (NADPH oxidase 1)
- ADAM17 (ADAM metallopeptidase domain 17)
- INF2 (inverted formin 2)
- LGALS14 (galectin 14)
- PPFIBP2 (PPFIB scaffold protein 2)
- ARHGAP22 (Rho GTPase activating protein 22)
- KCNK15 (potassium two pore domain channel subfamily K member 15)
- TG (thyroglobulin)
- IGFALS (insulin like growth factor binding protein acid labile subunit)
- LIMK2 (LIM domain kinase 2)
- RABEPK (Rab9 effector protein with kelch motifs)
- GJB3 (gap junction protein beta 3)
- PRR16 (proline rich 16)
- CHMP7 (charged multivesicular body protein 7)
- SPICE1 (spindle and centriole associated protein 1)
- CYP1A2 (cytochrome P450 family 1 subfamily A member 2)
- ARHGAP19 (Rho GTPase activating protein 19)
- CPNE6 (copine 6)
- HNF4A (hepatocyte nuclear factor 4 alpha)
- DCAF11 (DDB1 and CUL4 associated factor 11)
- TAFAZZIN (tafazzin, phospholipid-lysophospholipid transacylase)
- IL22RA1 (interleukin 22 receptor subunit alpha 1)
- ALMS1 (ALMS1 centrosome and basal body associated protein)
- NEMP1 (nuclear envelope integral membrane protein 1)
- LAMB4 (laminin subunit beta 4)
- KDM4C (lysine demethylase 4C)
- KBTBD11 (kelch repeat and BTB domain containing 11)
- CIB2 (calcium and integrin binding family member 2)
- NR3C1 (nuclear receptor subfamily 3 group C member 1)
- NPAS1 (neuronal PAS domain protein 1)
- YWHAH-AS1 (YWHAH antisense RNA 1)
- RREB1 (ras responsive element binding protein 1)
- LYST (lysosomal trafficking regulator)
- PPIA (peptidylprolyl isomerase A)
- LETM1 (leucine zipper and EF-hand containing transmembrane protein 1)
- NEU2 (neuraminidase 2)
- TBC1D1 (TBC1 domain family member 1)
- ID3 (inhibitor of DNA binding 3)
- KCTD7 (potassium channel tetramerization domain containing 7)
- CEP57 (centrosomal protein 57)
- HNRNPA3 (heterogeneous nuclear ribonucleoprotein A3)
- ZFAND5 (zinc finger AN1-type containing 5)
- TCP11L1 (t-complex 11 like 1)
- WFDC8 (WAP four-disulfide core domain 8)
- PARM1 (prostate androgen-regulated mucin-like protein 1)
- RNF34 (ring finger protein 34)
- HUS1 (HUS1 checkpoint clamp component)
- IER3IP1 (immediate early response 3 interacting protein 1)
- CLTA (clathrin light chain A)
- NOX4 (NADPH oxidase 4)
- POU3F2 (POU class 3 homeobox 2)
- PPP1CC (protein phosphatase 1 catalytic subunit gamma)
- RRN3 (RNA polymerase I transcription factor RRN3)
- OPRPN (opiorphin prepropeptide)
- TEAD3 (TEA domain transcription factor 3)
- TANK (TRAF family member associated NFKB activator)
- TMT1A (thiol methyltransferase 1A)
- MARS1 (methionyl-tRNA synthetase 1)
- PARD3 (par-3 family cell polarity regulator)
- PTMA (prothymosin alpha)
- FGFR3 (fibroblast growth factor receptor 3)
- DNASE2 (deoxyribonuclease 2, lysosomal)
- IL12A (interleukin 12A)
- ATP6V0A1 (ATPase H+ transporting V0 subunit a1)
- NUDT7 (nudix hydrolase 7)
- COPZ1 (coat protein complex I subunit zeta 1)
- IQCH (IQ motif containing H)
- KRT16 (keratin 16)
- GRK6 (G protein-coupled receptor kinase 6)
- NR4A3 (nuclear receptor subfamily 4 group A member 3)
- ZNF512B (zinc finger protein 512B)
- SLC26A1 (solute carrier family 26 member 1)
- ID4 (inhibitor of DNA binding 4)
- SIGLEC8 (sialic acid binding Ig like lectin 8)
- TCF3 (transcription factor 3)
- PATJ (PATJ crumbs cell polarity complex component)
- HAVCR1 (hepatitis A virus cellular receptor 1)
- APOOL (apolipoprotein O like)
- AKAP17A (A-kinase anchoring protein 17A)
- ITGA8 (integrin subunit alpha 8)
- ZBTB24 (zinc finger and BTB domain containing 24)
- ITGA2B (integrin subunit alpha 2b)
- DKFZP434A062 (uncharacterized LOC26102)
- INVS (inversin)
- ADCY9 (adenylate cyclase 9)
- LOC145678
- NR3C2 (nuclear receptor subfamily 3 group C member 2)
- NTRK2 (neurotrophic receptor tyrosine kinase 2)
- KRT12 (keratin 12)
- CLCNKB (chloride voltage-gated channel Kb)
- RPAP1 (RNA polymerase II associated protein 1)
- ARHGAP32 (Rho GTPase activating protein 32)
- TGFB2 (transforming growth factor beta 2)
- BBIP1 (BBSome interacting protein 1)
- KAZALD1 (Kazal type serine peptidase inhibitor domain 1)

Down-regulated or lower (161):
SORBS3, CA12, STUB1, NUSAP1, ARID5B, FBXO9, APEH, GJB1, CEACAM1, CMPK1, CCHCR1, CTF1, ATG9A, CASP6, ANGPTL2, AQP4, ACTB, LIPA, GRIN2C, CYLD, HLA-C, COPS7A, RAB27A, RPN1, CD163,
BCR, CSNK2A1, JMJD6, ANKRD10, ARIH2, PSMD2, FFAR3, TMCO1, INPP1, ATP6AP2, HLTF, RFPL2, BTG3, HROB, PTPN6, EXOC3, ADH5, DR1, RAB11B, CARMIL1, GNPDA1, CD59, DNAJC2, SLC25A14, UBE3C,
CEP83, CREB1, CHPF2, YJU2, DNAJA3, ATP8A1, HFE, AKAP13, RHOV, SPR, A1CF, EGFR, CACNB1, SH3BP5, ZNF586, GTF2E2, CHI3L1, PLXND1, CREB3L1, GRAMD1C, ABRAXAS2, SMNDC1, PAXBP1, GALNS, NREP,
CA4, BNIP3L, GOSR1, IGHM, CCND3, HNRNPH2, PLXNA1, CENPI, CFLAR, HERC4, SIKE1, FOXC2, GNA11, CD86, SPAG7, ACO1, CPNE3, CIB2, RGS5, ELAC1, HCG4B, CHTOP, EIF4A2, CALU, AKR1C1,
CD55, MNAT1, NMT1, DDX19A, AQP1, APRT, SLC22A1, CCN2, EGR4, EML3, CELSR1, ARPC2, CYRIA, ALX3, NOP16, PXDC1, ESS2, BSPRY, ADCY10, FOXO1, BMP15, KHDC4, BTC, ABCF1, NALF2,
APOE, BMAL2, ICAM3, GATA3, CTSH, CYP3A43, DEPDC5, DDIT4, ADAMTS2, CENPC, HDAC6, HIP1R, KLHL21, DNM1, GBX2, CASP3, DAXX, RPL18, DNAL4, COL9A2, JPT2, CCL5, USP14, NNT, BCAT2,
SKIC2, JADE2, HSPH1, DUS2, CTRL, DDR1, CYP20A1, ARHGAP25, ATXN7L1, PPP1R17, STAT5B

Gene set: CPC009 HEPG2 6H-BRD-K81814927-10.0
